Organism: Homo sapiens
Source: Harmonizome dataset Tahoe Therapeutics Tahoe 100M Perturbation Atlas
Set type: drug perturbation
Association: gene-drug perturbation associations by differential expression of gene following drug perturbation
Measurement: gene expression by RNA-seq

Increased expression (100):
- LRCH1 (leucine rich repeats and calponin homology domain containing 1)
- B4GALT5 (beta-1,4-galactosyltransferase 5)
- SNTB1 (syntrophin beta 1)
- DNAJC15 (DnaJ heat shock protein family (Hsp40) member C15)
- MAN1A1 (mannosidase alpha class 1A member 1)
- RNF43 (ring finger protein 43)
- DSCAM (DS cell adhesion molecule)
- IFNGR1 (interferon gamma receptor 1)
- YAP1 (Yes1 associated transcriptional regulator)
- LCN2 (lipocalin 2)
- NCKAP5 (NCK associated protein 5)
- RUNX1 (RUNX family transcription factor 1)
- B2M (beta-2-microglobulin)
- USP54 (ubiquitin specific peptidase 54)
- NRIP1 (nuclear receptor interacting protein 1)
- ASPH (aspartate beta-hydroxylase)
- PTBP3 (polypyrimidine tract binding protein 3)
- RHOBTB3 (Rho related BTB domain containing 3)
- ATP10B (ATPase phospholipid transporting 10B (putative))
- SMAD3 (SMAD family member 3)
- CHST11 (carbohydrate sulfotransferase 11)
- MLPH (melanophilin)
- SIPA1L2 (signal induced proliferation associated 1 like 2)
- ZBTB20 (zinc finger and BTB domain containing 20)
- ELF3 (E74 like ETS transcription factor 3)
- SPRED1 (sprouty related EVH1 domain containing 1)
- BTBD9 (BTB domain containing 9)
- PAN3 (poly(A) specific ribonuclease subunit PAN3)
- LMO7 (LIM domain 7)
- PDZD8 (PDZ domain containing 8)
- CAMK2D (calcium/calmodulin dependent protein kinase II delta)
- PRSS3 (serine protease 3)
- C6orf132 (chromosome 6 open reading frame 132)
- TMC5 (transmembrane channel like 5)
- TXNIP (thioredoxin interacting protein)
- ATP11A (ATPase phospholipid transporting 11A)
- MBNL2 (muscleblind like splicing regulator 2)
- ITGA2 (integrin subunit alpha 2)
- SPTBN1 (spectrin beta, non-erythrocytic 1)
- MACF1 (microtubule actin crosslinking factor 1)
- H1-0 (H1.0 linker histone)
- CEMIP2 (cell migration inducing hyaluronidase 2)
- TCF7L2 (transcription factor 7 like 2)
- EXT1 (exostosin glycosyltransferase 1)
- ZMYND8 (zinc finger MYND-type containing 8)
- CTNND1 (catenin delta 1)
- SLC12A2 (solute carrier family 12 member 2)
- CYP3A5 (cytochrome P450 family 3 subfamily A member 5)
- MAP3K5 (mitogen-activated protein kinase kinase kinase 5)
- UBR2 (ubiquitin protein ligase E3 component n-recognin 2)
- BICRAL (BICRA like chromatin remodeling complex associated protein)
- BCL2L1 (BCL2 like 1)
- TJP2 (tight junction protein 2)
- UBAC2 (UBA domain containing 2)
- SH3PXD2A (SH3 and PX domains 2A)
- ABCA1 (ATP binding cassette subfamily A member 1)
- MYH9 (myosin heavy chain 9)
- TC2N (tandem C2 domains, nuclear)
- DUSP16 (dual specificity phosphatase 16)
- CTBP2 (C-terminal binding protein 2)
- STK24 (serine/threonine kinase 24)
- DST (dystonin)
- PLCB1 (phospholipase C beta 1)
- EPCAM (epithelial cell adhesion molecule)
- CD2AP (CD2 associated protein)
- MGAT5 (alpha-1,6-mannosylglycoprotein 6-beta-N-acetylglucosaminyltransferase)
- HS2ST1 (heparan sulfate 2-O-sulfotransferase 1)
- ADAM10 (ADAM metallopeptidase domain 10)
- HSP90B1 (heat shock protein 90 beta family member 1)
- MT2A (metallothionein 2A)
- FAT1 (FAT atypical cadherin 1)
- NFAT5 (nuclear factor of activated T cells 5)
- DDX5 (DEAD-box helicase 5)
- CPEB4 (cytoplasmic polyadenylation element binding protein 4)
- CTNNB1 (catenin beta 1)
- NCOR1 (nuclear receptor corepressor 1)
- CDC42SE2 (CDC42 small effector 2)
- NT5C2 (5'-nucleotidase, cytosolic II)
- CTNNA1 (catenin alpha 1)
- KIAA1217 (KIAA1217)
- SPATS2L (spermatogenesis associated serine rich 2 like)
- AOPEP (aminopeptidase O (putative))
- TMTC2 (transmembrane O-mannosyltransferase targeting cadherins 2)
- RASSF6 (Ras association domain family member 6)
- TNFRSF21 (TNF receptor superfamily member 21)
- FMN1 (formin 1)
- ARGLU1 (arginine and glutamate rich 1)
- SPRED2 (sprouty related EVH1 domain containing 2)
- SACK1B (scaffolding CK1 anchoring protein B)
- RPL7L1 (ribosomal protein L7 like 1)
- SH3RF1 (SH3 domain containing ring finger 1)
- RNF149 (ring finger protein 149)
- EFNB2 (ephrin B2)
- GPRC5A (G protein-coupled receptor class C group 5 member A)
- NIBAN2 (niban apoptosis regulator 2)
- CERS6 (ceramide synthase 6)
- GAPDH (glyceraldehyde-3-phosphate dehydrogenase)
- TOX3 (TOX high mobility group box family member 3)
- ARHGAP32 (Rho GTPase activating protein 32)
- DAB2 (DAB adaptor protein 2)

Decreased expression (100):
EGR1, LYZ, NPSR1, PTMA, RAB7A, FOS, LOC102724023, STAT1, RSAD2, SP100, ZSWIM6, PLA2G2A, TJP1, MX1, EZR, RIGI, JUN, TMSB10, FTH1, MX2, POTEF, TM4SF19, HSP90AA1, BLZF1, PLSCR2,
IFIH1, TSHZ2, LAMA4, ANXA2, YWHAZ, CYSTM1, RNF213, SQSTM1, PERP, IFIT2, ACTG1, RPL35A, MCL1, HMGB1, AREG, SIK3, OXSR1, S100A6, PLIN2, FOSL1, FOSB, HLA-E, ITPKC, EPSTI1, KPNB1,
KRT19, FBXO39, HLA-B, IFI27, ZNF165, OAS2, PLSCR1, ERO1A, ERBIN, GMDS, DDX60, GK, SDC4, NCEH1, EFHD2, DDIT3, SETX, ZKSCAN1, DEK, UBAP2, PMP22, YWHAB, P4HB, SMC4, IFITM3,
GNAS, ADM, TNFRSF10B, MAML2, PRKDC, CXCL8, FA2H, MAGT1, SEC31A, IER3, HSP90AB1, ZHX2, NABP1, GOSR2, GNPDA1, CLDN7, IRF1, IGBP1, KRT18, ATF4, DDX60L, LGALS3, SPDYA, HSPH1, PDIA3

Gene list: Ciclopirox_COLO 205
Ciclopirox perturbation in COLO 205 cell line (Tahoe Therapeutics)
